Organism: Homo sapiens
Source: Harmonizome dataset LINCS L1000 CMAP Signatures of Differentially Expressed Genes for Small Molecules
Set type: small molecule perturbation
Association: gene-small molecule associations by differential expression of gene following small molecule perturbation
Measurement: gene expression by L1000 assay

Increased expression (100):
- 1060P11.3
- ABCA8 (ATP binding cassette subfamily A member 8)
- ADD3 (adducin 3)
- ALDH2 (aldehyde dehydrogenase 2 family member)
- ALDOC (aldolase, fructose-bisphosphate C)
- ARHGAP29 (Rho GTPase activating protein 29)
- ASCL1 (achaete-scute family bHLH transcription factor 1)
- ATP1B1 (ATPase Na+/K+ transporting subunit beta 1)
- ATP6V1D (ATPase H+ transporting V1 subunit D)
- BBOX1 (gamma-butyrobetaine hydroxylase 1)
- CA12 (carbonic anhydrase 12)
- CAP1 (cyclase associated actin cytoskeleton regulatory protein 1)
- CD24 (CD24 molecule)
- CDC20 (cell division cycle 20)
- CDKN1C (cyclin dependent kinase inhibitor 1C)
- CHI3L1 (chitinase 3 like 1)
- CITED2 (Cbp/p300 interacting transactivator with ED-rich tail 2)
- CLDN3 (claudin 3)
- CNN3 (calponin 3)
- CORO1A (coronin 1A)
- CRISPLD2 (cysteine rich secretory protein LCCL domain containing 2)
- CSRP1 (cysteine and glycine rich protein 1)
- CYFIP2 (cytoplasmic FMR1 interacting protein 2)
- DCN (decorin)
- DDC (dopa decarboxylase)
- DHRS2 (dehydrogenase/reductase 2)
- DNAJB1 (DnaJ heat shock protein family (Hsp40) member B1)
- DNAJB9 (DnaJ heat shock protein family (Hsp40) member B9)
- DNAJC6 (DnaJ heat shock protein family (Hsp40) member C6)
- FAM107A (family with sequence similarity 107 member A)
- FOLR1 (folate receptor alpha)
- GNAI2 (G protein subunit alpha i2)
- GNAS (GNAS complex locus)
- GPD1L (glycerol-3-phosphate dehydrogenase 1 like)
- GPX3 (glutathione peroxidase 3)
- HGF (hepatocyte growth factor)
- HMOX1 (heme oxygenase 1)
- HSDL2 (hydroxysteroid dehydrogenase like 2)
- IDI1 (isopentenyl-diphosphate delta isomerase 1)
- IER3 (immediate early response 3)
- IGFBP5 (insulin like growth factor binding protein 5)
- IGHD (immunoglobulin heavy constant delta)
- IGHM (immunoglobulin heavy constant mu)
- IGKV1-5 (immunoglobulin kappa variable 1-5)
- IKZF1 (IKAROS family zinc finger 1)
- IL17RB (interleukin 17 receptor B)
- IL32 (interleukin 32)
- ITM2A (integral membrane protein 2A)
- KRT7 (keratin 7)
- LIN37 (lin-37 DREAM MuvB core complex component)
- LIPG (lipase G, endothelial type)
- LPIN1 (lipin 1)
- MAN1A1 (mannosidase alpha class 1A member 1)
- MPC1 (mitochondrial pyruvate carrier 1)
- MSMO1 (methylsterol monooxygenase 1)
- MT1E (metallothionein 1E)
- MT1G (metallothionein 1G)
- MT1HL1 (metallothionein 1H like 1)
- MT1X (metallothionein 1X)
- MT2A (metallothionein 2A)
- MVP (major vault protein)
- NEBL (nebulette)
- NOSIP (nitric oxide synthase interacting protein)
- OLFM4 (olfactomedin 4)
- PCDH9 (protocadherin 9)
- PCMT1 (protein-L-isoaspartate (D-aspartate) O-methyltransferase)
- PDGFRA (platelet derived growth factor receptor alpha)
- PEG10 (paternally expressed 10)
- PLA2G15 (phospholipase A2 group XV)
- PLAT (plasminogen activator, tissue type)
- PTGDS (prostaglandin D2 synthase)
- PTGER4 (prostaglandin E receptor 4)
- RAD9A (RAD9 checkpoint clamp component A)
- RAP1GAP (RAP1 GTPase activating protein)
- RARRES1 (retinoic acid receptor responder 1)
- RBP1 (retinol binding protein 1)
- RGS2 (regulator of G protein signaling 2)
- RGS4 (regulator of G protein signaling 4)
- RIMS3 (regulating synaptic membrane exocytosis 3)
- RUBCNL (rubicon like autophagy enhancer)
- S100A14 (S100 calcium binding protein A14)
- SCG2 (secretogranin II)
- SCGB1D2 (secretoglobin family 1D member 2)
- SEMA4D (semaphorin 4D)
- SERPINI1 (serpin family I member 1)
- SFRP1 (secreted frizzled related protein 1)
- SGCE (sarcoglycan epsilon)
- SKIC8 (SKI8 subunit of superkiller complex)
- SNN (stannin)
- ST6GALNAC5 (ST6 N-acetylgalactosaminide alpha-2,6-sialyltransferase 5)
- TCL1A (TCL1 family AKT coactivator A)
- THBS2 (thrombospondin 2)
- TIMP3 (TIMP metallopeptidase inhibitor 3)
- TNFAIP3 (TNF alpha induced protein 3)
- TSPAN13 (tetraspanin 13)
- TUBA4A (tubulin alpha 4a)
- UGCG (UDP-glucose ceramide glucosyltransferase)
- VLDLR (very low density lipoprotein receptor)
- WT1 (WT1 transcription factor)
- ZNF185 (zinc finger protein 185 with LIM domain)

Decreased expression (60):
HOXC10, ABCC1, CYFIP1, C2CD5, STEAP1, MAFF, NRIP1, JADE2, FEZ2, GSAP, ADM, KEAP1, VEGFA, UFC1, COL1A2, UBE2E3, LYZ, MET, TLCD3A, TSPAN8, COL3A1, IGFBP6, COL5A2, PLPP3, IRAK1,
BHLHE41, CCND2, TNS3, ANXA1, SUV39H1, MXRA5, ERBB2, PLSCR3, CAV1, CAPN2, USP22, SRC, CYP1B1, ALDH3A1, MICALL1, GUSB, RRS1, OBSL1, GBE1, ATF5, SLC7A1, EMP3, CD93, APOLD1, GSTO1,
RIN3, YBX3, ZNF395, SPRED2, MMP9, FCER1A, BEX1, RREB1, LOC100286895, STAT6

Gene set: BRD-K69840642_HDAC6 inhibitor ISOX_RKO_6.0_h_10.0_um
